Gene set: CPC019 A375 6H-BRD-K38340366-10.0
Species: Homo sapiens
Database: Enrichr library LINCS L1000 Chem Pert
Set type: genes differentially expressed after treatment with a drug or compound
Resource: https://clue.io/

Up-regulated or higher (49):
ADRB3, ALOX5AP, APRT, ARSD, ASH1L, ATXN7L1, AURKA, BABAM2, BAHCC1, BCL10, BCL7C, BRCA2, C1orf116, CCND2, CLEC1B, DNAJC22, DNAJC24, DTL, DTNB, EEF1D, EI24, ELOC, ERG, FGA, GORASP2,
GZMK, H2BC4, HAUS6, HCG4B, INKA2, ITCH, ITGA2B, ITGB4, JMJD7, KCND3, NR0B1, NR0B2, ODR4, P4HA2, PCDH1, PRPH, PTGDR, PTPN21, RAD50, RALB, SZRD1, TBC1D1, ZSCAN12, ZYX

Down-regulated or lower (64):
- CDKN2D (cyclin dependent kinase inhibitor 2D)
- DHRS2 (dehydrogenase/reductase 2)
- TDP2 (tyrosyl-DNA phosphodiesterase 2)
- EBP (EBP cholestenol delta-isomerase)
- DDR1 (discoidin domain receptor tyrosine kinase 1)
- NOSIP (nitric oxide synthase interacting protein)
- H4C4 (H4 clustered histone 4)
- C14orf93 (chromosome 14 open reading frame 93)
- RNF19A (ring finger protein 19A, RBR E3 ubiquitin protein ligase)
- SEC61A2 (SEC61 translocon subunit alpha 2)
- COPS8 (COP9 signalosome subunit 8)
- ACSBG1 (acyl-CoA synthetase bubblegum family member 1)
- CPS1-IT1 (CPS1 intronic transcript 1)
- ASMTL (acetylserotonin O-methyltransferase like)
- ZWINT (ZW10 interacting kinetochore protein)
- CANX (calnexin)
- ALDH6A1 (aldehyde dehydrogenase 6 family member A1)
- AKT1 (AKT serine/threonine kinase 1)
- ZNF132 (zinc finger protein 132)
- ADAMTS7 (ADAM metallopeptidase with thrombospondin type 1 motif 7)
- AIF1 (allograft inflammatory factor 1)
- CAD (carbamoyl-phosphate synthetase 2, aspartate transcarbamylase, and dihydroorotase)
- GYG2 (glycogenin 2)
- ECEL1 (endothelin converting enzyme like 1)
- KIF2C (kinesin family member 2C)
- RASA1 (RAS p21 protein activator 1)
- BAMBI (BMP and activin membrane bound inhibitor)
- JUND (JunD proto-oncogene, AP-1 transcription factor subunit)
- NFIB (nuclear factor I B)
- CAMSAP1 (calmodulin regulated spectrin associated protein 1)
- IQSEC3 (IQ motif and Sec7 domain ArfGEF 3)
- SZRD1 (SUZ RNA binding domain containing 1)
- COQ8A (coenzyme Q8A)
- BHLHE41 (basic helix-loop-helix family member e41)
- ZXDB (zinc finger X-linked duplicated B)
- FLT1 (fms related receptor tyrosine kinase 1)
- ZNF451 (zinc finger protein 451)
- ZNF83 (zinc finger protein 83)
- LRRC15 (leucine rich repeat containing 15)
- SNTB2 (syntrophin beta 2)
- HNRNPH2 (heterogeneous nuclear ribonucleoprotein H2)
- GINS2 (GINS complex subunit 2)
- EZH2 (enhancer of zeste 2 polycomb repressive complex 2 subunit)
- TAF6 (TATA-box binding protein associated factor 6)
- ARNT2 (aryl hydrocarbon receptor nuclear translocator 2)
- ARPC4 (actin related protein 2/3 complex subunit 4)
- NRAS (NRAS proto-oncogene, GTPase)
- CCL18 (C-C motif chemokine ligand 18)
- SNHG20 (small nucleolar RNA host gene 20)
- ASAP2 (ArfGAP with SH3 domain, ankyrin repeat and PH domain 2)
- GAS2 (growth arrest specific 2)
- TFEB (transcription factor EB)
- ASXL2 (ASXL transcriptional regulator 2)
- NPAS2 (neuronal PAS domain protein 2)
- CSGALNACT2 (chondroitin sulfate N-acetylgalactosaminyltransferase 2)
- DHPS (deoxyhypusine synthase)
- MTERF3 (mitochondrial transcription termination factor 3)
- PGRMC1 (progesterone receptor membrane component 1)
- ZNF821 (zinc finger protein 821)
- CDC42 (cell division cycle 42)
- EIF3G (eukaryotic translation initiation factor 3 subunit G)
- CDK10 (cyclin dependent kinase 10)
- TAFAZZIN (tafazzin, phospholipid-lysophospholipid transacylase)
- BLTP1 (bridge-like lipid transfer protein family member 1)
